# Aliskiren_SNU-1

Organism: Homo sapiens
Source: Harmonizome dataset Tahoe Therapeutics Tahoe 100M Perturbation Atlas
Set type: drug perturbation
Association: gene-drug perturbation associations by differential expression of gene following drug perturbation
Measurement: gene expression by RNA-seq

Aliskiren perturbation in SNU-1 cell line (Tahoe Therapeutics)

Increased expression (100):
- PDE4D (phosphodiesterase 4D)
- FOXP1 (forkhead box P1)
- PTMA (prothymosin alpha)
- EML4 (EMAP like 4)
- TJP1 (tight junction protein 1)
- EGFR (epidermal growth factor receptor)
- HDAC9 (histone deacetylase 9)
- EZR (ezrin)
- NFAT5 (nuclear factor of activated T cells 5)
- CD55 (CD55 molecule (Cromer blood group))
- DYRK1A (dual specificity tyrosine phosphorylation regulated kinase 1A)
- RHOA (ras homolog family member A)
- ENO2 (enolase 2)
- ZEB1 (zinc finger E-box binding homeobox 1)
- PARD3 (par-3 family cell polarity regulator)
- EFNA5 (ephrin A5)
- PRRC2C (proline rich coiled-coil 2C)
- RPL35A (ribosomal protein L35a)
- BICD1 (BICD cargo adaptor 1)
- EIF2AK2 (eukaryotic translation initiation factor 2 alpha kinase 2)
- EEF1A1 (eukaryotic translation elongation factor 1 alpha 1)
- TBL1XR1 (TBL1X/Y related 1)
- PDGFC (platelet derived growth factor C)
- POTEF (POTE ankyrin domain family member F)
- ASH1L (ASH1 like histone lysine methyltransferase)
- CRPPA (CDP-L-ribitol pyrophosphorylase A)
- UBE3C (ubiquitin protein ligase E3C)
- STRN3 (striatin 3)
- ASXL1 (ASXL transcriptional regulator 1)
- EIF4G3 (eukaryotic translation initiation factor 4 gamma 3)
- TSC22D1 (TSC22 domain family member 1)
- YAP1 (Yes1 associated transcriptional regulator)
- SSBP2 (single stranded DNA binding protein 2)
- PKM (pyruvate kinase M1/2)
- FMN1 (formin 1)
- RABGAP1L (RAB GTPase activating protein 1 like)
- KMT2C (lysine methyltransferase 2C)
- PIAS1 (protein inhibitor of activated STAT 1)
- ITCH (itchy E3 ubiquitin protein ligase)
- VMP1 (vacuole membrane protein 1)
- PMEPA1 (prostate transmembrane protein, androgen induced 1)
- BRAF (B-Raf proto-oncogene, serine/threonine kinase)
- MED13L (mediator complex subunit 13L)
- YWHAB (tyrosine 3-monooxygenase/tryptophan 5-monooxygenase activation protein beta)
- WAC (WW domain containing adaptor with coiled-coil)
- MED13 (mediator complex subunit 13)
- KMT2E (lysine methyltransferase 2E (inactive))
- SRPK2 (SRSF protein kinase 2)
- RB1CC1 (RB1 inducible coiled-coil 1)
- CREB5 (cAMP responsive element binding protein 5)
- MACF1 (microtubule actin crosslinking factor 1)
- LUC7L3 (LUC7 like 3 pre-mRNA splicing factor)
- SEPTIN9 (septin 9)
- HNRNPC (heterogeneous nuclear ribonucleoprotein C)
- ATAD2B (ATPase family AAA domain containing 2B)
- PICALM (phosphatidylinositol binding clathrin assembly protein)
- LATS2 (large tumor suppressor kinase 2)
- DDX46 (DEAD-box helicase 46)
- ASAP1 (ArfGAP with SH3 domain, ankyrin repeat and PH domain 1)
- OLA1 (Obg like ATPase 1)
- UBE2R2 (ubiquitin conjugating enzyme E2 R2)
- SOX6 (SRY-box transcription factor 6)
- PDE4B (phosphodiesterase 4B)
- RCOR1 (REST corepressor 1)
- ZNF644 (zinc finger protein 644)
- LRP6 (LDL receptor related protein 6)
- ZNF609 (zinc finger protein 609)
- MLLT10 (MLLT10 histone lysine methyltransferase DOT1L cofactor)
- SRSF11 (serine and arginine rich splicing factor 11)
- CUL3 (cullin 3)
- EIF5B (eukaryotic translation initiation factor 5B)
- KPNB1 (karyopherin subunit beta 1)
- CTBP2 (C-terminal binding protein 2)
- RERE (arginine-glutamic acid dipeptide repeats)
- JMJD1C (jumonji domain containing 1C)
- PDS5B (PDS5 cohesin associated factor B)
- SFSWAP (splicing factor SWAP)
- ARID1B (AT-rich interaction domain 1B)
- MYH9 (myosin heavy chain 9)
- NCKAP1 (NCK associated protein 1)
- ARHGAP21 (Rho GTPase activating protein 21)
- RFX7 (regulatory factor X7)
- RNF13 (ring finger protein 13)
- RHEB (Ras homolog, mTORC1 binding)
- NFKB1 (nuclear factor kappa B subunit 1)
- USP34 (ubiquitin specific peptidase 34)
- SMG1 (SMG1 nonsense mediated mRNA decay associated PI3K related kinase)
- NUP153 (nucleoporin 153)
- GLI3 (GLI family zinc finger 3)
- MKI67 (marker of proliferation Ki-67)
- EMP3 (epithelial membrane protein 3 (MAM blood group))
- SMYD3 (SET and MYND domain containing 3)
- ZBTB38 (zinc finger and BTB domain containing 38)
- EVI5 (ecotropic viral integration site 5)
- S100A4 (S100 calcium binding protein A4)
- WDR43 (WD repeat domain 43)
- GPBP1 (GC-rich promoter binding protein 1)
- DPYD (dihydropyrimidine dehydrogenase)
- OSMR (oncostatin M receptor)
- GTF2I (general transcription factor IIi)

Decreased expression (100):
- GAPDH (glyceraldehyde-3-phosphate dehydrogenase)
- HSPA5 (heat shock protein family A (Hsp70) member 5)
- HSP90B1 (heat shock protein 90 beta family member 1)
- AHNAK (AHNAK nucleoprotein)
- CACNB4 (calcium voltage-gated channel auxiliary subunit beta 4)
- CPED1 (cadherin like and PC-esterase domain containing 1)
- SCD (stearoyl-CoA desaturase)
- EIF4A2 (eukaryotic translation initiation factor 4A2)
- ENO1 (enolase 1)
- IMMP2L (inner mitochondrial membrane peptidase subunit 2)
- TMSB4X (thymosin beta 4 X-linked)
- RRBP1 (ribosome binding protein 1)
- LOC112694756 (uncharaterized LOC112694756)
- TM4SF1 (transmembrane 4 L six family member 1)
- SLC1A3 (solute carrier family 1 member 3)
- LPP (LIM domain containing preferred translocation partner in lipoma)
- PGK1 (phosphoglycerate kinase 1)
- HSP90AB1 (heat shock protein 90 alpha family class B member 1)
- GARS1 (glycyl-tRNA synthetase 1)
- INPP4B (inositol polyphosphate-4-phosphatase type II B)
- FHIT (fragile histidine triad diadenosine triphosphatase)
- LDHA (lactate dehydrogenase A)
- CAMKMT (calmodulin-lysine N-methyltransferase)
- HSPD1 (heat shock protein family D (Hsp60) member 1)
- NFIA (nuclear factor I A)
- GOLGA4 (golgin A4)
- UBC (ubiquitin C)
- MDM2 (MDM2 proto-oncogene)
- ZNF217 (zinc finger protein 217)
- GNPDA1 (glucosamine-6-phosphate deaminase 1)
- HSPA9 (heat shock protein family A (Hsp70) member 9)
- TTC3 (tetratricopeptide repeat domain 3)
- TGFBR3 (transforming growth factor beta receptor 3)
- MEIS2 (Meis homeobox 2)
- APP (amyloid beta precursor protein)
- CD47 (CD47 molecule)
- SEC24D (SEC24 homolog D, COPII component)
- HELZ (helicase with zinc finger)
- PDIA3 (protein disulfide isomerase family A member 3)
- SLC5A3 (solute carrier family 5 member 3)
- PNISR (PNN interacting serine and arginine rich protein)
- ADAM10 (ADAM metallopeptidase domain 10)
- HDLBP (high density lipoprotein binding protein)
- GBE1 (1,4-alpha-glucan branching enzyme 1)
- BMP10 (bone morphogenetic protein 10)
- DYNC1H1 (dynein cytoplasmic 1 heavy chain 1)
- SEC31A (SEC31 homolog A, COPII component)
- RPL3 (ribosomal protein L3)
- YEATS2 (YEATS domain containing 2)
- TMEM263 (transmembrane protein 263)
- TNFRSF11B (TNF receptor superfamily member 11b)
- ZNF106 (zinc finger protein 106)
- EIF4A1 (eukaryotic translation initiation factor 4A1)
- TNFRSF10B (TNF receptor superfamily member 10b)
- PATJ (PATJ crumbs cell polarity complex component)
- FKBP10 (FKBP prolyl isomerase 10)
- RPS3 (ribosomal protein S3)
- WDR45B (WD repeat domain 45B)
- CAMK1D (calcium/calmodulin dependent protein kinase ID)
- BNIP3 (BCL2 interacting protein 3)
- WDR33 (WD repeat domain 33)
- ARL6IP1 (ARL6 interacting reticulophagy regulator 1)
- TPT1 (tumor protein, translationally-controlled 1)
- MT2A (metallothionein 2A)
- KIZ (kizuna centrosomal protein)
- PRKAG2 (protein kinase AMP-activated non-catalytic subunit gamma 2)
- BCOR (BCL6 corepressor)
- BNIP3L (BCL2 interacting protein 3 like)
- RPLP0 (ribosomal protein lateral stalk subunit P0)
- PPP2CA (protein phosphatase 2 catalytic subunit alpha)
- CCND1 (cyclin D1)
- PDIA6 (protein disulfide isomerase family A member 6)
- SDK1 (sidekick cell adhesion molecule 1)
- ARL5A (ARF like GTPase 5A)
- RPS27A (ribosomal protein S27a)
- P4HB (prolyl 4-hydroxylase subunit beta)
- CENPE (centromere protein E)
- RBPJ (recombination signal binding protein for immunoglobulin kappa J region)
- SLC39A14 (solute carrier family 39 member 14)
- ACTG1 (actin gamma 1)
- CDV3 (CDV3 homolog)
- KIAA1958 (KIAA1958)
- PRELID2 (PRELI domain containing 2)
- SHOC2 (SHOC2 leucine rich repeat scaffold protein)
- PPP2CB (protein phosphatase 2 catalytic subunit beta)
- BABAM2 (BRISC and BRCA1 A complex member 2)
- PNRC1 (proline rich nuclear receptor coactivator 1)
- DCAF6 (DDB1 and CUL4 associated factor 6)
- PPP6R3 (protein phosphatase 6 regulatory subunit 3)
- CAMTA1 (calmodulin binding transcription activator 1)
- AGAP1 (ArfGAP with GTPase domain, ankyrin repeat and PH domain 1)
- FAM162A (family with sequence similarity 162 member A)
- PHF3 (PHD finger protein 3)
- RPS2 (ribosomal protein S2)
- TRAM1 (translocation associated membrane protein 1)
- MYH10 (myosin heavy chain 10)
- PREPL (prolyl endopeptidase like)
- DDIT3 (DNA damage inducible transcript 3)
- RSF1 (remodeling and spacing factor 1)
- TRAF3 (TNF receptor associated factor 3)
